Set: AF-79-OK66_10uM
Species: Homo sapiens
Database: Harmonizome dataset NIBR DRUG-seq U2OS MoA Box Gene Expression Profiles
Description: Dose=10uM, Gsk583, RIPK2 inhibitor targeting RIPK2 (Novartis, 67469084)
Link: https://pubchem.ncbi.nlm.nih.gov/compound/67469084
Set type: drug perturbation
Association: gene-drug perturbation associations by differential expression of gene following drug perturbation
Measurement: gene expression by RNA-seq

Increased expression (4):
MT2A, NT5DC2, NONO, C19orf33
